Gene list: CPC006 HA1E 6H-l-690,488-10.0
Species: Homo sapiens
Database: Enrichr library LINCS L1000 Chem Pert
Set type: genes differentially expressed after treatment with a drug or compound
Resource: https://clue.io/

Up-regulated or higher (63):
- IFT122 (intraflagellar transport 122)
- EPS15 (epidermal growth factor receptor pathway substrate 15)
- CRELD2 (CRELD disulfide isomerase 2)
- ESR1 (estrogen receptor 1)
- AURKA (aurora kinase A)
- ITSN1 (intersectin 1)
- PAX4 (paired box 4)
- FAIM (Fas apoptotic inhibitory molecule)
- CDC42EP1 (CDC42 effector protein 1)
- HNRNPH2 (heterogeneous nuclear ribonucleoprotein H2)
- ARL6IP1 (ARL6 interacting reticulophagy regulator 1)
- ZXDC (ZXD family zinc finger C)
- CAT (catalase)
- CCDC144A (coiled-coil domain containing 144A)
- PHKA1 (phosphorylase kinase regulatory subunit alpha 1)
- ASCL1 (achaete-scute family bHLH transcription factor 1)
- UGT8 (UDP glycosyltransferase 8)
- TLCD3A (TLC domain containing 3A)
- EPS8L2 (EPS8 signaling adaptor L2)
- ATG9A (autophagy related 9A)
- FLJ42627 (uncharacterized LOC645644)
- AASS (aminoadipate-semialdehyde synthase)
- CBLL1 (Cbl proto-oncogene like 1)
- TRIM13 (tripartite motif containing 13)
- ELK4 (ETS transcription factor ELK4)
- CASC3 (CASC3 exon junction complex subunit)
- HSP90B1 (heat shock protein 90 beta family member 1)
- ADH5 (alcohol dehydrogenase 5 (class III), chi polypeptide)
- RFX5 (regulatory factor X5)
- KCND3 (potassium voltage-gated channel subfamily D member 3)
- LSM14A (LSM14A mRNA processing body assembly factor)
- CDK1 (cyclin dependent kinase 1)
- DSP (desmoplakin)
- ETF1 (eukaryotic translation termination factor 1)
- CD320 (CD320 molecule)
- TANK (TRAF family member associated NFKB activator)
- COLGALT2 (collagen beta(1-O)galactosyltransferase 2)
- ATP6V0C (ATPase H+ transporting V0 subunit c)
- FBXL12 (F-box and leucine rich repeat protein 12)
- ADRA1A (adrenoceptor alpha 1A)
- TIMELESS (timeless circadian regulator)
- SLC5A6 (solute carrier family 5 member 6)
- ERAL1 (Era like 12S mitochondrial rRNA chaperone 1)
- BMP7 (bone morphogenetic protein 7)
- NISCH (nischarin)
- DCK (deoxycytidine kinase)
- NFATC3 (nuclear factor of activated T cells 3)
- CREB3L1 (cAMP responsive element binding protein 3 like 1)
- PLCE1 (phospholipase C epsilon 1)
- AGPAT1 (1-acylglycerol-3-phosphate O-acyltransferase 1)
- KIAA0753 (KIAA0753)
- IL16 (interleukin 16)
- CEP76 (centrosomal protein 76)
- UTP25 (UTP25 small subunit processome component)
- KBTBD11 (kelch repeat and BTB domain containing 11)
- PTN (pleiotrophin)
- CPD (carboxypeptidase D)
- ABCA4 (ATP binding cassette subfamily A member 4)
- BBIP1 (BBSome interacting protein 1)
- PTK2B (protein tyrosine kinase 2 beta)
- PDGFRA (platelet derived growth factor receptor alpha)
- GRN (granulin precursor)
- ZXDB (zinc finger X-linked duplicated B)

Down-regulated or lower (82):
- ABHD5 (abhydrolase domain containing 5, lysophosphatidic acid acyltransferase)
- AFF1 (ALF transcription elongation factor 1)
- AGK (acylglycerol kinase)
- ANXA2P1 (annexin A2 pseudogene 1)
- ANXA2P2 (annexin A2 pseudogene 2)
- APOE (apolipoprotein E)
- ARHGEF18 (Rho/Rac guanine nucleotide exchange factor 18)
- ATP2B1 (ATPase plasma membrane Ca2+ transporting 1)
- ATP2C1 (ATPase secretory pathway Ca2+ transporting 1)
- ATP5MJ (ATP synthase membrane subunit j)
- BABAM2 (BRISC and BRCA1 A complex member 2)
- BCAT2 (branched chain amino acid transaminase 2)
- BEX4 (brain expressed X-linked 4)
- BLK (BLK proto-oncogene, Src family tyrosine kinase)
- C10orf95 (chromosome 10 open reading frame 95)
- C1orf54 (chromosome 1 open reading frame 54)
- CACNA1I (calcium voltage-gated channel subunit alpha1 I)
- CAPN1 (calpain 1)
- CAPN10 (calpain 10)
- CCDC91 (coiled-coil domain containing 91)
- CCL17 (C-C motif chemokine ligand 17)
- CHD7 (chromodomain helicase DNA binding protein 7)
- CLCN7 (Cl-/H+ antiporter 7)
- COPS7B (COP9 signalosome subunit 7B)
- CSN1S1 (casein alpha s1)
- CSNK2A1 (casein kinase 2 alpha 1)
- CXCR1 (C-X-C motif chemokine receptor 1)
- CYSLTR2 (cysteinyl leukotriene receptor 2)
- DAXX (death domain associated protein)
- DDR2 (discoidin domain receptor tyrosine kinase 2)
- DMP1 (dentin matrix acidic phosphoprotein 1)
- DPT (dermatopontin)
- DRAM1 (DNA damage regulated autophagy modulator 1)
- DTX2 (deltex E3 ubiquitin ligase 2)
- EGFR (epidermal growth factor receptor)
- EPB41L1 (erythrocyte membrane protein band 4.1 like 1)
- FASTKD1 (FASTK mitochondrial RNA regulator 1)
- FBXW4P1 (F-box and WD repeat domain containing 4 pseudogene 1)
- FDFT1 (farnesyl-diphosphate farnesyltransferase 1)
- FGA (fibrinogen alpha chain)
- GJD2 (gap junction protein delta 2)
- GRK6 (G protein-coupled receptor kinase 6)
- HGF (hepatocyte growth factor)
- HUNK (hormonally up-regulated Neu-associated kinase)
- HUS1 (HUS1 checkpoint clamp component)
- IL1B (interleukin 1 beta)
- ISOC1 (isochorismatase domain containing 1)
- ISYNA1 (inositol-3-phosphate synthase 1)
- ITGB5 (integrin subunit beta 5)
- KLHL26 (kelch like family member 26)
- LYRM1 (LYR motif containing 1)
- MAPKAPK2 (MAPK activated protein kinase 2)
- MYL9 (myosin light chain 9)
- NNT (nicotinamide nucleotide transhydrogenase)
- NOS2 (nitric oxide synthase 2)
- NPR2 (natriuretic peptide receptor 2)
- NUS1P3 (NUS1 pseudogene 3)
- PIGF (phosphatidylinositol glycan anchor biosynthesis class F)
- PIN1P1 (peptidylprolyl cis/trans isomerase, NIMA-interacting 1 pseudogene 1)
- PPP1R12B (protein phosphatase 1 regulatory subunit 12B)
- PPP2R5D (protein phosphatase 2 regulatory subunit B'delta)
- PSMD9 (proteasome 26S subunit, non-ATPase 9)
- PTPRC (protein tyrosine phosphatase receptor type C)
- RAC2 (Rac family small GTPase 2)
- RECK (reversion inducing cysteine rich protein with kazal motifs)
- RGS2 (regulator of G protein signaling 2)
- RNPS1 (RNA binding protein with serine rich domain 1)
- SERPINA6 (serpin family A member 6)
- SRCAP (Snf2 related CREBBP activator protein)
- TALDO1 (transaldolase 1)
- TANC2 (tetratricopeptide repeat, ankyrin repeat and coiled-coil containing 2)
- TASOR (transcription activation suppressor)
- TBC1D13 (TBC1 domain family member 13)
- TNFRSF11B (TNF receptor superfamily member 11b)
- TP53BP1 (tumor protein p53 binding protein 1)
- TSKU (tsukushi, small leucine rich proteoglycan)
- XPNPEP2 (X-prolyl aminopeptidase 2)
- ZMIZ1 (zinc finger MIZ-type containing 1)
- ZNF492 (zinc finger protein 492)
- ZNF821 (zinc finger protein 821)
- ZNF83 (zinc finger protein 83)
- ZNF862 (zinc finger protein 862)
